# CPC004 HT29 6H-mycophenolic acid-10.0

Organism: Homo sapiens
Source: Enrichr library LINCS L1000 Chem Pert
Set type: genes differentially expressed after treatment with a drug or compound
Resource: https://clue.io/

Up-regulated or higher (46):
GJB3, ARMH3, KCNH6, HLF, HSPG2, PRAMEF11, ITIH4, TANK, JUN, NR4A3, ACOX1, NPBWR2, NR0B1, PMP22, ETF1, RARB, CXCR4, BTK, ZNF83, RASGRP2, PTPRC, PCBD1, EPS8, PTPN22, KLHL11,
KIAA0753, ITGB3, ALOX5AP, ZNF821, ITGB2, YIPF1, NRF1, HLTF, DYRK2, TCF12, ADCK2, KCND3, NR2F6, ST3GAL6, CPSF7, NRP1, DKFZP434A062, IER3IP1, ZNF132, IKBKE, PNLIPRP2

Down-regulated or lower (30):
- ADGRB1 (adhesion G protein-coupled receptor B1)
- AKR1C1 (aldo-keto reductase family 1 member C1)
- ALDH9A1 (aldehyde dehydrogenase 9 family member A1)
- ALDOA (aldolase, fructose-bisphosphate A)
- AP3S2 (adaptor related protein complex 3 subunit sigma 2)
- ATP5PF (ATP synthase peripheral stalk subunit F6)
- ATP9A (ATPase phospholipid transporting 9A)
- BAHD1 (bromo adjacent homology domain containing 1)
- CADM4 (cell adhesion molecule 4)
- CASKIN2 (CASK interacting protein 2)
- CCNH (cyclin H)
- CD4 (CD4 molecule)
- CDH11 (cadherin 11)
- CHIC2 (cysteine rich hydrophobic domain 2)
- CLEC1B (C-type lectin domain family 1 member B)
- CPS1-IT1 (CPS1 intronic transcript 1)
- DAXX (death domain associated protein)
- DEFB1 (defensin beta 1)
- E2F1 (E2F transcription factor 1)
- EGFR (epidermal growth factor receptor)
- HESX1 (HESX homeobox 1)
- HNRNPH2 (heterogeneous nuclear ribonucleoprotein H2)
- HTR3A (5-hydroxytryptamine receptor 3A)
- ITPK1 (inositol-tetrakisphosphate 1-kinase)
- KAT7 (lysine acetyltransferase 7)
- MYL9 (myosin light chain 9)
- PHKG2 (phosphorylase kinase catalytic subunit gamma 2)
- RPN1 (ribophorin I)
- STAT1 (signal transducer and activator of transcription 1)
- STAT5B (signal transducer and activator of transcription 5B)
